CPC006 LOVO 6H-quinacrine dihydrochloride dihydrate-10.0
Homo sapiens, Enrichr library LINCS L1000 Chem Pert

Set type: genes differentially expressed after treatment with a drug or compound
Resource: https://clue.io/

Up-regulated or higher (104):
ABR, ADCK2, AFF1, AHCYL2, ALAS1, ALDH1A3, ANK2, ANKRD34C, APAF1, ARHGAP19, ARHGAP32, ARHGAP33, ARHGAP35, ARL4C, ATP6V0A1, ATP7A, B9D2, C11orf71, CADM4, CAPN9, CAST, CBLB, CCDC59, CDC14A, CEP72,
CIB2, CLEC7A, CLOCK, COCH, COL4A3, COLEC11, CROCCP3, DICER1, DNAJC6, DYNC1LI2, EIF5A, EN1, EN2, EZR, FUBP1, GPC5, HBB, HNRNPA3, HTR3A, ICAM2, ID3, ID4, IDH3A, IER3, IER3IP1,
IGSF3, IL12A, IL22RA1, ITGB4, ITGB5, ITPR1, JUN, KCNMA1, KIAA0509, LILRB3, LOC100287387, MAB21L1, MAU2, MFNG, NEU2, NOX1, NPAS2, NPY, NR4A3, NRF1, NRXN2, NRXN3, ODR4, OLFML2B, P2RY14,
P2RY2, P4HA2, PATJ, PDE4DIP, POU4F2, PPFIBP2, PPIA, PPID, PRAMEF11, PRCP, PRKCI, PRPF18, PTPN13, PTPN22, PTPRF, RADX, RBCK1, RIPOR1, RTN3, SOX4, ST8SIA3, TBC1D1, TCF12, TCF3, TG,
ULK2, XK, ZFAND5, ZKSCAN4

Down-regulated or lower (112):
- ADCY2 (adenylate cyclase 2)
- AKR1C1 (aldo-keto reductase family 1 member C1)
- AMACR (alpha-methylacyl-CoA racemase)
- AP1M2 (adaptor related protein complex 1 subunit mu 2)
- AQP1 (aquaporin 1 (Colton blood group))
- ARHGAP25 (Rho GTPase activating protein 25)
- ARID5B (AT-rich interaction domain 5B)
- ARMCX6 (armadillo repeat containing X-linked 6)
- ARPC2 (actin related protein 2/3 complex subunit 2)
- ARRB2 (arrestin beta 2)
- ASIC2 (acid sensing ion channel subunit 2)
- ATG9A (autophagy related 9A)
- ATP2C1 (ATPase secretory pathway Ca2+ transporting 1)
- ATP6V1E1 (ATPase H+ transporting V1 subunit E1)
- ATRX (ATRX chromatin remodeler)
- ATXN7L1 (ataxin 7 like 1)
- AVPR2 (arginine vasopressin receptor 2)
- BCR (BCR activator of RhoGEF and GTPase)
- BHLHE40 (basic helix-loop-helix family member e40)
- BMP7 (bone morphogenetic protein 7)
- BTC (betacellulin)
- CARMIL1 (capping protein regulator and myosin 1 linker 1)
- CCHCR1 (coiled-coil alpha-helical rod protein 1)
- CCL18 (C-C motif chemokine ligand 18)
- CCND3 (cyclin D3)
- CDT1 (chromatin licensing and DNA replication factor 1)
- CEACAM5 (CEA cell adhesion molecule 5)
- CENPC (centromere protein C)
- CHIC2 (cysteine rich hydrophobic domain 2)
- CNTN2 (contactin 2)
- COL6A1 (collagen type VI alpha 1 chain)
- COL9A2 (collagen type IX alpha 2 chain)
- CORO1A (coronin 1A)
- CRB1 (crumbs cell polarity complex component 1)
- CREB3L1 (cAMP responsive element binding protein 3 like 1)
- CREBBP (CREB binding lysine acetyltransferase)
- CREBZF (CREB/ATF bZIP transcription factor)
- CRY2 (cryptochrome circadian regulator 2)
- CTRB2 (chymotrypsinogen B2)
- CTSD (cathepsin D)
- CYLD (CYLD lysine 63 deubiquitinase)
- DCTD (dCMP deaminase)
- DDR2 (discoidin domain receptor tyrosine kinase 2)
- DEGS1 (delta 4-desaturase, sphingolipid 1)
- DLAT (dihydrolipoamide S-acetyltransferase)
- DMAC2L (distal membrane arm assembly component 2 like)
- DNAI2 (dynein axonemal intermediate chain 2)
- DPY19L2P2 (DPY19L2 pseudogene 2)
- DPYSL3 (dihydropyrimidinase like 3)
- DYNC2LI1 (dynein cytoplasmic 2 light intermediate chain 1)
- EEF1A1 (eukaryotic translation elongation factor 1 alpha 1)
- EGFR (epidermal growth factor receptor)
- EML3 (EMAP like 3)
- ESS2 (ess-2 spliceosome associated protein)
- ETF1 (eukaryotic translation termination factor 1)
- EYA2 (EYA transcriptional coactivator and phosphatase 2)
- FKBP4 (FKBP prolyl isomerase 4)
- FLOT1 (flotillin 1)
- FOXG1 (forkhead box G1)
- FPGS (folylpolyglutamate synthase)
- GATA3 (GATA binding protein 3)
- GHITM (growth hormone inducible transmembrane protein)
- GRB10 (growth factor receptor bound protein 10)
- GYS1 (glycogen synthase 1)
- HDC (histidine decarboxylase)
- HEBP1 (heme binding protein 1)
- HEG1 (heart development protein with EGF like domains 1)
- HFE (homeostatic iron regulator)
- HLF (HLF transcription factor, PAR bZIP family member)
- HLTF (helicase like transcription factor)
- HMG20B (high mobility group 20B)
- HNRNPH2 (heterogeneous nuclear ribonucleoprotein H2)
- HOXD10 (homeobox D10)
- ICAM3 (intercellular adhesion molecule 3)
- IFNA2 (interferon alpha 2)
- IL13RA1 (interleukin 13 receptor subunit alpha 1)
- INPP1 (inositol polyphosphate-1-phosphatase)
- IQGAP1 (IQ motif containing GTPase activating protein 1)
- JADE2 (jade family PHD finger 2)
- JMJD6 (jumonji domain containing 6, arginine demethylase and lysine hydroxylase)
- KIF14 (kinesin family member 14)
- KLHL21 (kelch like family member 21)
- MYDGF (myeloid derived growth factor)
- NALF2 (NALCN channel auxiliary factor 2)
- NNT (nicotinamide nucleotide transhydrogenase)
- NOP14-AS1 (NOP14 antisense RNA 1)
- NOSIP (nitric oxide synthase interacting protein)
- NRAS (NRAS proto-oncogene, GTPase)
- NUDT21 (nudix hydrolase 21)
- OGT (O-linked N-acetylglucosamine (GlcNAc) transferase)
- OSGIN1 (oxidative stress induced growth inhibitor 1)
- PLSCR3 (phospholipid scramblase 3)
- PLXNA1 (plexin A1)
- PPIL2 (peptidylprolyl isomerase like 2)
- PRX (periaxin)
- PSIP1 (PC4 and SRSF1 interacting protein 1)
- PSMD10 (proteasome 26S subunit, non-ATPase 10)
- PSMD2 (proteasome 26S subunit ubiquitin receptor, non-ATPase 2)
- PSPH (phosphoserine phosphatase)
- RAB11FIP2 (RAB11 family interacting protein 2)
- RPL18 (ribosomal protein L18)
- SGCB (sarcoglycan beta)
- SH3BP5 (SH3 domain binding protein 5)
- SLC25A14 (solute carrier family 25 member 14)
- SMNDC1 (survival motor neuron domain containing 1)
- SOX11 (SRY-box transcription factor 11)
- SQOR (sulfide quinone oxidoreductase)
- STAT5B (signal transducer and activator of transcription 5B)
- USP14 (ubiquitin specific peptidase 14)
- VAV3 (vav guanine nucleotide exchange factor 3)
- YKT6 (YKT6 vesicular SNARE protein)
- ZNF586 (zinc finger protein 586)
